Organism: Homo sapiens
Source: Enrichr library RNAseq Automatic GEO Signatures Human
Set type: genes differentially expressed between conditions of a GEO RNA-seq study

Up-regulated or higher (250):
LDLRAD4, DDX3X, FCGR2A, TUT7, H2BC4, CD99, ARID3B, CD96, RP11-402J7.2, P2RX5, PLCG2, CD44, CD84, MYADM, TTC9, MYO18B, SUCNR1, PDLIM1, CD55, IL2RG, NECTIN1, TRAT1, S100B, HAVCR2, TPBG,
BAHCC1, RPL39L, RPL23AP7, LGSN, ATF7, EIF1AXP1, SPRING1, MAP2K3, ARHGAP10, TGFB1, TSPAN7, KLF6, GNA15, RHOB, TRIO, RP11-397P13.6, INSYN2B, FKBP1B, RGS18, STK38, EPS8, H3C10, H4C9, STK4, TLE4,
NT5E, B3GNT2, GVINP1, UCP2, MAML3, GPD2, CMAHP, ESYT1, NAP1L4P1, AC008072.1, DUSP10, PDE3B, RAB5B, TSC22D3, FXYD5, NKD1, FBRSL1, LHFPL2, MAP3K8, CD68, MT-ND2, IL1RAP, AHNAK2, MPV17, H2AC6,
ITGAX, CDKN2A, PLEKHA5, SLC2A11, PLPP1, EIF5A2, PGBD4P1, WBP2, CD63, LCP2, TMSB4X, RIN3, ZBED2, CYTH4, PHKA1P1, MT-CO2, SLC14A1, KIZ, NAV3, IQCN, SH3BGRL3, ANXA1, TIPARP, ADRM1, SKIL,
ILDR2, JUND, KLHL33, TRMT9B, AGTPBP1, STAM, LDB3, PLAAT4, MAP1LC3B, JUP, S100A10, AL356053.1, C21orf91, GAS7, TYROBP, CD244, PLIN2, POLR2A, ARHGEF6, STIM1, ARRB2, NFKBIA, KDM4C, RHOH, PPDPFL,
TCOF1, LRP1B, TRAV33, EIF1, LANCL3, S100Z, ATF4, NCF4, SP140, MEST, BRD2, BAZ2B, ITM2A, SCIN, TRBV28, STK10, AHR, ARID4B, KMT2E, ADRB2, ZMAT3, CLPTM1L, HCK, TENT5C, RAB11FIP1,
LAT2, GSTM2, RP1-224A6.8, ITM2B, UBE2E2, ARHGEF7, CTSA, IER5, RP13-644M16.4, ADGRE5, CCL5, NEXN, RP11-704M14.2, CTB-134H23.3, STXBP2, RAB8A, KDM5B, SIPA1L1, CEBPA, PPP1R15A, MAX, FYB1, PLD1, CYRIA, REPIN1,
AC069063.2, CYREN, GAB3, AGBL2, H4C5, PBXIP1, ZBTB46, ST18, CTD-2370N5.3, CHSY1, PIK3R6, C16orf54, ATP6AP1, EGR3, NR4A2, ITGA4, ITGA10, TRH, FOSB, IGLL1, AL078584.1, TGOLN2, ITPR2, CCDC57, SORL1,
OSBPL2, UBC, MGLL, CALCOCO2, H2BC7, SFMBT1, H2BC5, AC096949.1, LAPTM4A, KYNU, LY86, TP53INP1, MPZL1, RPGR, APOBR, CD38, ELF4, RNF207, SDE2, OSBPL5, PRF1, EIF4G2, NDUFB11, CTSW, ZNF185,
H3-3B, LPXN, BANK1, GALC, CDK19, UGT2B11, ARPP21, YPEL5, TMSB10, LMOD2, PLK2, FMNL1, ANKDD1B, DLC1, RP11-330M2.4, CNN2, HPGDS, CD69, DHRS3, MT-ND1, SLAMF6, MAN1A2P1, SLC44A1, ACCS, PLTP

Down-regulated or lower (250):
ZNF595 MAP9 PGAP1 ZNF682 TRBV12-4 SESN3 TCEAL9 AKT3 THRB NUDT11 CHIC1 BASP1 CLDN10 PRXL2A CLIC2 RP11-382A20.3 VWDE NLGN1 PTPRD HFM1 LAPTM4B HOXA3 MARVELD1 BEND4 BLVRA
LMO4 SERPINE2 BACE1 RNF150 KCNJ2 TMEFF2 MPDZ RAG1 SERPING1 RP11-255H23.2 ZFP36L2 PPP1R9A SDR42E1 CCDC175 RADX COL5A1 DACH1 NAP1L3 CPED1 ATN1 STAC SHTN1 RGPD6 NECAB1 TMEM200A
MS4A3 ZNF112 BEX5 CHRDL1 AC013461.1 ALDH1A1 MEX3A SEL1L3 ABCD2 DPPA4 PDGFA CTNNA1 CHRM3 GCNT2 ARHGAP32 ARHGEF10 HOXB4 NFIA PLS3 CPA3 CNN3 RNGTTP1 SLC16A1 DST ARHGEF3
SPIRE1 MAP3K5 KCNJ3 FAT3 SLC41A1 GABBR1 SPINK2 MAP7 MME ACVR2B BTBD9 NLGN2 SNX10 LONRF3 CTSG FHL1 ADGRG6 BEX3 TTC3P1 EVC2 CCDC152 ELANE LIN7A ZNF229 SPRED1
HOXB3 HMGN5 BEX2 ABCA5 TUB SCD SCN3A KBTBD11 TNFSF13B ABI2 ZNF462 PLSCR4 SAMD12 SETD7 HOXA5 DNTT SLC35G1 RPL36AP33 NUDT10 RAB34 EXPH5 NR6A1 HOXA9 CACHD1 LHFPL6
BACH2 SLC25A37 TRO SCRN1 SLITRK4 ZNF840P ZC3H12C ASAP2 PKIA DOCK1 LRATD2 SLC22A15 PPA1 FGF23 HMGA2 ALDH1L2 ZNF214 PALS2 FMN1 GAS2L3 ZFYVE9 GPRIN3 HOXA10 TANC1 HOXA7
KIF16B TRPS1 PHKA1 CALN1 CRMP1 OR2A7 KIRREL1 INSYN2A TMEM14A ETS1 EML5 RBFOX2 ADAM22 NEURL1B ZNF518B IGHM IL7R DNAJA4 GSAP TOM1L1 HEMGN PAWR ZNF90 LYST CD109
SPARC MYO5C AIF1L ACP6 FNIP2 A2M MBOAT2 TSBP1 OXCT1 SERPINB10 NKAIN2 ZNF521 EGFEM1P LRP6 SELENOP AADAT DGKH MCTP1 MEI4 SMIM10 MEIS1 BMPR2 NEDD4L STARD4 SPOCK3
ASAH2 MAGI3 CDH2 AASS F13A1 BCL11A USP45 CARMIL1 LRRTM2 CTDSPL CALCRL GPM6B PGAP4 NDFIP1 TIAM1 TTC12 ALDH3A2 RAPGEF5 MMP16 UNC13B KLF9 CYFIP1 LAMB2 SH3BP4 SMARCA1
GSDME FSTL1 DSG2 LIMCH1 ARHGAP21 HSPA4L ITGA2 FAM171B EPB41L3 NAP1L2 NAALADL1 MAGEE1 CPNE8 ZDBF2 FAM169A TCF4 TSPYL5 RNASE3 ZNF711 PEG3 RNF217 SPOCK2 ZNF334 IL12RB2 COL6A3

Set: P30 Cebpa Silent Promotive GSE118963 1
Study: GSE118963
